# SSR 69071

Organism: Homo sapiens
Source: Enrichr library Proteomics Drug Atlas 2023
Set type: proteins whose abundance changes after treatment with a compound
Resource: https://www.nature.com/articles/s41587-022-01539-0

Up-regulated or higher (149):
DMAC2L, ACTN4, GPANK1, PHLDB3, PCBD1, GLCCI1, KCTD12, FBXL20, IFT22, TXNRD1, SRXN1, TPGS1, TRAF3IP2, RAP1B, NKAPD1, DSTYK, RELT, CCDC18, CTSL, SPRY4, S100A6, GPATCH4, CHPF2, TSPYL2, GPCPD1,
TGFB1, CBLC, RGPD5, MRPL12, EIF4EBP1, TOPORS, VGF, HYPK, KMT5C, ZNF160, RUSC2, PUM1, BOLA1, PMF1, SESN2, PHLDA3, B3GALT6, ATP6V0D1, SERPINI1, SLC38A2, TTLL4, DNTTIP1, SGSH, FTL, HMGCS1,
GCLC, FBXO44, SLC12A8, CCPG1, ZNF444, S100A14, DDIT4, WSB1, CBR1, EWSR1, TNFRSF10D, ZNRD2, NABP1, S100A11, CREBZF, FAM219A, SLC6A8, SLC25A16, FHIT, DUSP5, ANKRD39, PLAUR, BIRC5, RINL, APOE,
RNF185, CCDC28A, MDM2, ALPK3, AZIN1, SLC7A11, PTRHD1, HMOX1, MIS12, SERPINB8, ADCY10, PTRH1, TIMP1, DUSP23, FSTL3, SFN, DCHS2, REX1BD, TYMP, ZFP36L1, PHF1, KCTD2, CPA4, MIDN, SMTN,
MYH7, GDF15, TRIB1, ZFAND2A, ATF6B, F5, TMSB10, RAB30, SMOX, F13A1, IGFBP6, GPN2, GPAT3, HBA1, ALAS1, ZBTB43, TPM4, KDM8, TNFRSF12A, ADIRF, KMT2B, BID, SLC7A6OS, HAS3, UBXN8,
LAMB3, ZNF791, NR4A1, CPLANE1, CBARP, IFRD1, TAF1C, SFXN5, LIN37, KLHL15, PCBD2, RASSF5, TMEM134, RAD51B, NQO1, APOL2, ATP8B2, ETS1, SLC4A7, CYP4F11, ZSCAN25, ZNF385B, ZNF581, HSPH1

Down-regulated or lower (144):
- UROS (uroporphyrinogen III synthase)
- CAPN15 (calpain 15)
- UNC13D (unc-13 homolog D)
- UVRAG (UV radiation resistance associated)
- SCPEP1 (serine carboxypeptidase 1)
- ADGRF1 (adhesion G protein-coupled receptor F1)
- HPX (hemopexin)
- RLIM (ring finger protein, LIM domain interacting)
- ABRACL (ABRA C-terminal like)
- VSIR (V-set immunoregulatory receptor)
- KLHL22 (kelch like family member 22)
- NPC2 (NPC intracellular cholesterol transporter 2)
- SORL1 (sortilin related receptor 1)
- CIAO3 (cytosolic iron-sulfur assembly component 3)
- PSMB9 (proteasome 20S subunit beta 9)
- SNRPF (small nuclear ribonucleoprotein polypeptide F)
- ADAT1 (adenosine deaminase tRNA specific 1)
- GLUL (glutamate-ammonia ligase)
- UBE2G2 (ubiquitin conjugating enzyme E2 G2)
- SCARA3 (scavenger receptor class A member 3)
- KAT6B (lysine acetyltransferase 6B)
- RGN (regucalcin)
- LAMA5 (laminin subunit alpha 5)
- DPP7 (dipeptidyl peptidase 7)
- MYO1G (myosin IG)
- COA6 (cytochrome c oxidase assembly factor 6)
- RHOBTB3 (Rho related BTB domain containing 3)
- ZDHHC2 (zDHHC palmitoyltransferase 2)
- MT1F (metallothionein 1F)
- CFAP410 (cilia and flagella associated protein 410)
- GLG1 (golgi glycoprotein 1)
- PRSS12 (serine protease 12)
- TLCD4 (TLC domain containing 4)
- ANP32E (acidic nuclear phosphoprotein 32 family member E)
- TOM1L2 (target of myb1 like 2 membrane trafficking protein)
- CTSH (cathepsin H)
- GPC4 (glypican 4)
- FUCA2 (alpha-L-fucosidase 2)
- PLEKHH2 (pleckstrin homology, MyTH4 and FERM domain containing H2)
- PRSS23 (serine protease 23)
- TTC39A (tetratricopeptide repeat domain 39A)
- PASK (PAS domain containing serine/threonine kinase)
- MT2A (metallothionein 2A)
- INPP4B (inositol polyphosphate-4-phosphatase type II B)
- WDFY1 (WD repeat and FYVE domain containing 1)
- PLEKHA7 (pleckstrin homology domain containing A7)
- HOXB9 (homeobox B9)
- H3C1 (H3 clustered histone 1)
- CPD (carboxypeptidase D)
- CRTC3 (CREB regulated transcription coactivator 3)
- ALG3 (ALG3 alpha-1,3- mannosyltransferase)
- SOX4 (SRY-box transcription factor 4)
- CD276 (CD276 molecule)
- KRT222 (keratin 222)
- DHRS1 (dehydrogenase/reductase 1)
- TBC1D30 (TBC1 domain family member 30)
- PEG10 (paternally expressed 10)
- SORT1 (sortilin 1)
- ESPN (espin)
- KITLG (KIT ligand)
- ZNF618 (zinc finger protein 618)
- XPA (XPA, DNA damage recognition and repair factor)
- RNF4 (ring finger protein 4)
- RETREG1 (reticulophagy regulator 1)
- ZNF100 (zinc finger protein 100)
- LAP3 (leucine aminopeptidase 3)
- MDK (midkine)
- ZNF579 (zinc finger protein 579)
- ZNF827 (zinc finger protein 827)
- PIAS3 (protein inhibitor of activated STAT 3)
- TET1 (tet methylcytosine dioxygenase 1)
- NR1D1 (nuclear receptor subfamily 1 group D member 1)
- PHF13 (PHD finger protein 13)
- TWSG1 (twisted gastrulation BMP signaling modulator 1)
- LRP4 (LDL receptor related protein 4)
- KCNAB2 (potassium voltage-gated channel subfamily A regulatory beta subunit 2)
- IGF2R (insulin like growth factor 2 receptor)
- LTBP3 (latent transforming growth factor beta binding protein 3)
- CDC25B (cell division cycle 25B)
- CUL9 (cullin 9)
- PRKCQ (protein kinase C theta)
- GABARAPL2 (GABA type A receptor associated protein like 2)
- MELTF (melanotransferrin)
- ASAH1 (N-acylsphingosine amidohydrolase 1)
- ARSB (arylsulfatase B)
- RTTN (rotatin)
- FAM135A (family with sequence similarity 135 member A)
- TNS3 (tensin 3)
- COL13A1 (collagen type XIII alpha 1 chain)
- AHR (aryl hydrocarbon receptor)
- SLC25A39 (solute carrier family 25 member 39)
- ALKBH5 (alkB homolog 5, RNA demethylase)
- AGRN (agrin)
- ARHGEF17 (Rho guanine nucleotide exchange factor 17)
- MSRB2 (methionine sulfoxide reductase B2)
- MT1X (metallothionein 1X)
- ENO1 (enolase 1)
- NUS1 (NUS1 dehydrodolichyl diphosphate synthase subunit)
- DTX3L (deltex E3 ubiquitin ligase 3L)
- SEMA6B (semaphorin 6B)
- PXMP4 (peroxisomal membrane protein 4)
- MTFR1L (mitochondrial fission regulator 1 like)
- PTP4A2 (protein tyrosine phosphatase 4A2)
- RARG (retinoic acid receptor gamma)
- CYP24A1 (cytochrome P450 family 24 subfamily A member 1)
- PCLO (piccolo presynaptic cytomatrix protein)
- FGG (fibrinogen gamma chain)
- KLHL25 (kelch like family member 25)
- CNN2 (calponin 2)
- FGA (fibrinogen alpha chain)
- NR2C1 (nuclear receptor subfamily 2 group C member 1)
- HYKK (hydroxylysine kinase)
- CLIC6 (CLIC family member 6)
- MBNL2 (muscleblind like splicing regulator 2)
- MT1E (metallothionein 1E)
- ASAP3 (ArfGAP with SH3 domain, ankyrin repeat and PH domain 3)
- SUSD2 (sushi domain containing 2)
- LTBP4 (latent transforming growth factor beta binding protein 4)
- MTSS2 (MTSS I-BAR domain containing 2)
- ACAD10 (acyl-CoA dehydrogenase family member 10)
- KDELR2 (KDEL endoplasmic reticulum protein retention receptor 2)
- NUDT8 (nudix hydrolase 8)
- TCTN3 (tectonic family member 3)
- PAQR4 (progestin and adipoQ receptor family member 4)
- BDNF (brain derived neurotrophic factor)
- EXPH5 (exophilin 5)
- TBC1D31 (TBC1 domain family member 31)
- NADSYN1 (NAD synthetase 1)
- SRSF9 (serine and arginine rich splicing factor 9)
- SAC3D1 (SAC3 domain containing 1)
- RAC3 (Rac family small GTPase 3)
- NFE2L3 (NFE2 like bZIP transcription factor 3)
- DPP4 (dipeptidyl peptidase 4)
- CAT (catalase)
- LCORL (ligand dependent nuclear receptor corepressor like)
- GRHL1 (grainyhead like transcription factor 1)
- RECQL4 (RecQ like helicase 4)
- ZCCHC24 (zinc finger CCHC-type containing 24)
- FZD2 (frizzled class receptor 2)
- BCAM (basal cell adhesion molecule (Lutheran blood group))
- ALDH3B1 (aldehyde dehydrogenase 3 family member B1)
- CLN5 (CLN5 lysosomal BMP synthase)
- ACTL8 (actin like 8)
- DMXL2 (Dmx like 2)
